Gene list: Pasireotide (acetate)_NCI-H2347
Species: Homo sapiens
Database: Harmonizome dataset Tahoe Therapeutics Tahoe 100M Perturbation Atlas
Description: Pasireotide (acetate) perturbation in NCI-H2347 cell line (Tahoe Therapeutics)
Set type: drug perturbation
Association: gene-drug perturbation associations by differential expression of gene following drug perturbation
Measurement: gene expression by RNA-seq

Increased expression (100):
- ITGA2 (integrin subunit alpha 2)
- SAMD4A (sterile alpha motif domain containing 4A)
- IGFBP3 (insulin like growth factor binding protein 3)
- LAMB3 (laminin subunit beta 3)
- EFNA5 (ephrin A5)
- ERBIN (erbb2 interacting protein)
- AHNAK (AHNAK nucleoprotein)
- DSPP (dentin sialophosphoprotein)
- GOLGB1 (golgin B1)
- MAP1B (microtubule associated protein 1B)
- VEGFA (vascular endothelial growth factor A)
- EXT1 (exostosin glycosyltransferase 1)
- IFI27 (interferon alpha inducible protein 27)
- FBXO32 (F-box protein 32)
- LIMCH1 (LIM and calponin homology domains 1)
- LMO7 (LIM domain 7)
- HSP90AA1 (heat shock protein 90 alpha family class A member 1)
- INPP4B (inositol polyphosphate-4-phosphatase type II B)
- RAI14 (retinoic acid induced 14)
- LAMC2 (laminin subunit gamma 2)
- TPM3 (tropomyosin 3)
- RALGPS2 (Ral GEF with PH domain and SH3 binding motif 2)
- TMF1 (TATA element modulatory factor 1)
- DST (dystonin)
- PGBD5 (piggyBac transposable element derived 5)
- FTH1 (ferritin heavy chain 1)
- MACF1 (microtubule actin crosslinking factor 1)
- GRB10 (growth factor receptor bound protein 10)
- SMURF1 (SMAD specific E3 ubiquitin protein ligase 1)
- LPP (LIM domain containing preferred translocation partner in lipoma)
- TRIO (trio Rho guanine nucleotide exchange factor)
- AKAP13 (A-kinase anchoring protein 13)
- SOX4 (SRY-box transcription factor 4)
- ZSWIM6 (zinc finger SWIM-type containing 6)
- PPP1R15A (protein phosphatase 1 regulatory subunit 15A)
- MX1 (MX dynamin like GTPase 1)
- ARHGAP5 (Rho GTPase activating protein 5)
- ABL2 (ABL proto-oncogene 2, non-receptor tyrosine kinase)
- TXNIP (thioredoxin interacting protein)
- VGLL3 (vestigial like family member 3)
- MACC1 (MET transcriptional regulator MACC1)
- RPS6 (ribosomal protein S6)
- MYH9 (myosin heavy chain 9)
- IFI6 (interferon alpha inducible protein 6)
- NR3C2 (nuclear receptor subfamily 3 group C member 2)
- EEF1A1 (eukaryotic translation elongation factor 1 alpha 1)
- MYO5B (myosin VB)
- RASAL2 (RAS protein activator like 2)
- FNIP1 (folliculin interacting protein 1)
- SH3RF1 (SH3 domain containing ring finger 1)
- ABCA1 (ATP binding cassette subfamily A member 1)
- OAS3 (2'-5'-oligoadenylate synthetase 3)
- BZW1 (basic leucine zipper and W2 domains 1)
- EGFR (epidermal growth factor receptor)
- BASP1 (brain abundant membrane attached signal protein 1)
- IQGAP1 (IQ motif containing GTPase activating protein 1)
- SVIL (supervillin)
- ZBTB20 (zinc finger and BTB domain containing 20)
- ARHGAP20 (Rho GTPase activating protein 20)
- MX2 (MX dynamin like GTPase 2)
- GOLM1 (golgi membrane protein 1)
- PATJ (PATJ crumbs cell polarity complex component)
- MSN (moesin)
- ATXN1 (ataxin 1)
- ETV6 (ETS variant transcription factor 6)
- APLP2 (amyloid beta precursor like protein 2)
- DTNA (dystrobrevin alpha)
- DYNC1H1 (dynein cytoplasmic 1 heavy chain 1)
- RAD51B (RAD51 paralog B)
- YWHAZ (tyrosine 3-monooxygenase/tryptophan 5-monooxygenase activation protein zeta)
- FBXL2 (F-box and leucine rich repeat protein 2)
- ATP2B4 (ATPase plasma membrane Ca2+ transporting 4)
- IGF2BP2 (insulin like growth factor 2 mRNA binding protein 2)
- BCL2L1 (BCL2 like 1)
- RALA (RAS like proto-oncogene A)
- SH3KBP1 (SH3 domain containing kinase binding protein 1)
- TM4SF1 (transmembrane 4 L six family member 1)
- MYO6 (myosin VI)
- SPSB1 (splA/ryanodine receptor domain and SOCS box containing 1)
- HLA-A (major histocompatibility complex, class I, A)
- DDX60L (DExD/H-box 60 like)
- HSP90AB1 (heat shock protein 90 alpha family class B member 1)
- AKAP9 (A-kinase anchoring protein 9)
- CTSS (cathepsin S)
- NR3C1 (nuclear receptor subfamily 3 group C member 1)
- BLZF1 (basic leucine zipper nuclear factor 1)
- MAML2 (mastermind like transcriptional coactivator 2)
- VCL (vinculin)
- DSG2 (desmoglein 2)
- ANO6 (anoctamin 6)
- KDM2A (lysine demethylase 2A)
- ANKRD12 (ankyrin repeat domain 12)
- HDAC9 (histone deacetylase 9)
- SIPA1L1 (signal induced proliferation associated 1 like 1)
- RAB11FIP1 (RAB11 family interacting protein 1)
- JUP (junction plakoglobin)
- DDX60 (DExD/H-box helicase 60)
- FTL (ferritin light chain)
- EIF3A (eukaryotic translation initiation factor 3 subunit A)
- RIGI (RNA sensor RIG-I)

Decreased expression (100):
HSPA5, FN1, HSP90B1, PTMA, ERO1A, NAMPT, NDRG1, GAPDH, S100A6, SLC38A1, TFG, TPT1, TSC22D2, KDM3A, ACTG1, SCD, ATP1B1, CTNNB1, MARCHF6, RPS24, HIF1A, NPM1, ZNF292, RYBP, MSMO1,
RPLP1, NAP1L1, PGK1, MAP4K5, NPEPPS, HMGA1, EIF1, RPL35A, RLF, HMGB2, RAD21, CLINT1, RBPJ, G2E3, ITGB1, DHX9, TBL1XR1, TMEM123, RPLP0, SQSTM1, NFKBIA, TAF1D, PJA2, SLC5A3, FAM162A,
PTP4A2, RPL27A, MAL2, RPL38, KPNB1, DYRK1A, ANLN, CCNI, ELL2, USP3, RHEB, RNF145, NUP58, PAPOLA, SLC25A36, RPL7, CHMP2B, MATR3, SSBP2, ASPH, TFRC, TKT, CANX, ICAM1, STARD4,
TRA2A, UBE2D3, LMAN1, SMG7, RPS25, PRRC1, DDIT4, CALR, CPNE8, PEG10, ZFAND3, RHOA, HNRNPA2B1, RAB1A, CDC73, FXR1, QKI, CNOT2, ARF1, SEPTIN7, EEF2, DSTN, SPAG9, VAPA, NCKAP1
